Silenced gene: ARMC8
Species: Homo sapiens
Database: CM4AI KOLF21J CRISPRi Gene Perturbation Atlas, Harmonizome

Up-regulated genes (200):
ABCA4, ABCC3, ABCG8, ACY3, ADAMTS3, ADGB, ADRB1, ANKRD2, APBB1IP, ARHGDIG, ARID3B, ARSH, ASB12, ATE1, ATPAF1, BHLHA15, BHLHE40, BNIP5, BRINP3, BTNL8, C11orf86, C13orf46, C16orf96, C4orf50, CATSPERZ,
CCER2, CCL5, CCN3, CD84, CFAP206, CFAP410, CHPT1, CHRDL2, CHST14, CIBAR2, CIROZ, CISD2, CLDN9, CLEC2A, CLEC4C, CLEC4D, CLIC5, CLK1, CRX, CRYBB3, CSNK2A3, CSTL1, CYP19A1, DHH, DMRTC1B,
DNAH2, DNAJB2, DOK2, DOK4, EBF2, EBLN2, EIF4E1B, EN2, ERFE, ERP29, ETAA1, FAM110D, FAM221B, FAM9C, FGFBP2, FMR1NB, GASK1B, GCGR, GDF7, GDPD3, GGT5, GK3, GLT1D1, GLYATL3, GNG8,
GOLGA6A, GPR132, GPR150, H3C10, H3C12, H4C2, HDGFL2, HINT3, HPR, IGF2BP3, ITGB6, ITIH3, ITPKA, KASH5, KLF2, KLHL35, LAIR1, LBX2, LIPH, LLGL1, LPAR5, MAS1, MDM4, MOGAT3, MRPL53,
MRPS17, MYBPC1, MYL5, MYO5C, NECAP1, NKPD1, NOTCH2NLB, NRAS, NSG2, NUBP2, NUDT18, OLIG1, OR52E5, OTOF, OTP, P2RX2, PADI4, PATE1, PBK, PCBD2, PCDH8, PCDHB7, PCDHB8, PCDHGB6, PCGF3,
PCP4L1, PDE7B, PDZD9, PGA5, PGM5, PIRT, PLXNB2, PPP1R11, PRAP1, PRRX1, PRSS21, PTGS2, PTTG2, RAB3C, RAB3IL1, RASSF6, RFX8, RIN1, RS1, RSL1D1, S100G, SH3TC2, SIM1, SLC15A5, SLC24A4,
SLC26A7, SLC67A1, SLCO1B3, SMAD4, SMCO3, SMIM23, SMIM38, SPNS3, SS18, SSTR1, STAM2, SULT1A4, SULT2B1, SYTL4, TBL2, TCEAL2, TELO2, TEX13B, THBD, TM4SF1, TMEM100, TMEM131, TMPRSS11A, TMPRSS13, TNFRSF13C,
TRPC7, TSPAN19, TSSK6, TUB, UBALD1, UBE2J1, UBXN10, UCP3, USP14, USP39, VANGL1, VCPKMT, VCX3A, VSIR, VTI1A, WAS, WFDC13, XCL2, ZBTB16, ZNF132, ZNF560, ZNF674, ZNF684, ZNF831, ZRANB3
